Gene set: CPC020 PC3 24H-BRD-A31312900-10.0
Species: Homo sapiens
Database: Enrichr library LINCS L1000 Chem Pert
Set type: genes differentially expressed after treatment with a drug or compound
Resource: https://clue.io/

Up-regulated or higher (27):
ABHD2, ACKR4, APEH, ARHGAP26, ATOSB, ATP6V0C, C1orf56, CEP104, CLCNKB, COBL, CTRB2, DMAC2, ELF5, EPB41L1, FEZ2, GM2A, GNL3L, KAT7, KHDRBS3, OCM2, PRR5, PRY, SHTN1, SNHG20, TGFB1,
ZKSCAN5, ZNF91

Down-regulated or lower (53):
- ARHGEF17 (Rho guanine nucleotide exchange factor 17)
- CHD5 (chromodomain helicase DNA binding protein 5)
- KCND2 (potassium voltage-gated channel subfamily D member 2)
- GATA3 (GATA binding protein 3)
- COPZ1 (coat protein complex I subunit zeta 1)
- METRN (meteorin, glial cell differentiation regulator)
- CASP2 (caspase 2)
- ABR (ABR activator of RhoGEF and GTPase)
- ARFIP2 (ARF interacting protein 2)
- ZNHIT3 (zinc finger HIT-type containing 3)
- ZNF79 (zinc finger protein 79)
- EPAS1 (endothelial PAS domain protein 1)
- DLEC1 (DLEC1 cilia and flagella associated protein)
- RAB4A (RAB4A, member RAS oncogene family)
- RETREG2 (reticulophagy regulator family member 2)
- COPS7B (COP9 signalosome subunit 7B)
- OPLAH (5-oxoprolinase, ATP-hydrolysing)
- COPS8 (COP9 signalosome subunit 8)
- ADAM17 (ADAM metallopeptidase domain 17)
- ACAT2 (acetyl-CoA acetyltransferase 2)
- CORO1A (coronin 1A)
- PTMA (prothymosin alpha)
- ZNHIT2 (zinc finger HIT-type containing 2)
- CA5BP1 (carbonic anhydrase 5B pseudogene 1)
- ALOX5AP (arachidonate 5-lipoxygenase activating protein)
- ACAA2 (acetyl-CoA acyltransferase 2)
- RFX5 (regulatory factor X5)
- DPT (dermatopontin)
- DOCK6 (dedicator of cytokinesis 6)
- UFM1 (ubiquitin fold modifier 1)
- BACE2 (beta-secretase 2)
- FFAR2 (free fatty acid receptor 2)
- CAP2 (cyclase associated actin cytoskeleton regulatory protein 2)
- MRPS16 (mitochondrial ribosomal protein S16)
- ZNF787 (zinc finger protein 787)
- LSR (lipolysis stimulated lipoprotein receptor)
- CDK19 (cyclin dependent kinase 19)
- TGFBR2 (transforming growth factor beta receptor 2)
- EYA2 (EYA transcriptional coactivator and phosphatase 2)
- ZNHIT6 (zinc finger HIT-type containing 6)
- BHLHE40 (basic helix-loop-helix family member e40)
- PEX11A (peroxisomal biogenesis factor 11 alpha)
- COLGALT2 (collagen beta(1-O)galactosyltransferase 2)
- MAGOHB (mago homolog B, exon junction complex subunit)
- CLDN18 (claudin 18)
- CHEK1 (checkpoint kinase 1)
- ZNF783 (zinc finger protein 783)
- RAI14 (retinoic acid induced 14)
- PIN1 (peptidylprolyl cis/trans isomerase, NIMA-interacting 1)
- IMPDH1 (inosine monophosphate dehydrogenase 1)
- TICAM1 (TIR domain containing adaptor molecule 1)
- CHD8 (chromodomain helicase DNA binding protein 8)
- BAZ1B (bromodomain adjacent to zinc finger domain 1B)
